Cinacalcet_NCI-H2347
Homo sapiens, Harmonizome dataset Tahoe Therapeutics Tahoe 100M Perturbation Atlas

Cinacalcet perturbation in NCI-H2347 cell line (Tahoe Therapeutics)

Set type: drug perturbation
Association: gene-drug perturbation associations by differential expression of gene following drug perturbation
Measurement: gene expression by RNA-seq

Increased expression (100):
FN1 NDRG1 ERO1A FNDC3B HSPA5 NAMPT NPEPPS CCNL1 FAM13A HSP90B1 TSC22D2 GPRC5A MARCHF6 ADAM9 PABPC1 FHIP1A MAL2 NFKBIZ DSCAM DHX15 KMT2E TFG ELL2 DYRK1A ASPH
MATR3 SLC38A1 UBC CDC73 EPS8 HIF1A TXNRD1 ITGB1 CTNNB1 KDM6A KDM3A FXR1 USP3 PGK1 RBPJ PTK2 TBL1XR1 NPM1 ARRDC3 SLMAP EEF2 CLINT1 RNF145 GBE1 CTNNA1
YWHAZ CLIP4 STRN3 MAP4K5 COPA YTHDC1 USP9X GOLGA4 PARD3 WAC ZNF292 PTP4A2 GARS1 ZFAND3 CANX SPAG9 CDK17 DHX9 UBA6 VMP1 PUM1 RLF CD109 HELZ RBM39
FAM3C GPBP1 IRF6 RAB1A WDFY3 LRRFIP2 NCKAP1 SREK1 RTN4 ANXA5 ITCH HSP90AB1 PAPOLA MAP2K1 NUP58 NRIP1 IL6ST G2E3 QKI RYBP RHEB PRRC1 RBM25 UBE2D3 RRAS2

Decreased expression (100):
- FTL (ferritin light chain)
- HSP90AA1 (heat shock protein 90 alpha family class A member 1)
- PTMA (prothymosin alpha)
- TMSB10 (thymosin beta 10)
- SAMD4A (sterile alpha motif domain containing 4A)
- LPP (LIM domain containing preferred translocation partner in lipoma)
- PARP14 (poly(ADP-ribose) polymerase family member 14)
- ITGA2 (integrin subunit alpha 2)
- IFI27 (interferon alpha inducible protein 27)
- ZSWIM6 (zinc finger SWIM-type containing 6)
- EFNA5 (ephrin A5)
- IFI16 (interferon gamma inducible protein 16)
- RNF213 (ring finger protein 213)
- ACTG1 (actin gamma 1)
- FBXO32 (F-box protein 32)
- EXT1 (exostosin glycosyltransferase 1)
- STAT1 (signal transducer and activator of transcription 1)
- ZBTB20 (zinc finger and BTB domain containing 20)
- MT2A (metallothionein 2A)
- ISG15 (ISG15 ubiquitin like modifier)
- RPL35A (ribosomal protein L35a)
- G0S2 (G0/G1 switch 2)
- MX2 (MX dynamin like GTPase 2)
- AHNAK (AHNAK nucleoprotein)
- RAI14 (retinoic acid induced 14)
- DDX60L (DExD/H-box 60 like)
- RPS19 (ribosomal protein S19)
- IFIT3 (interferon induced protein with tetratricopeptide repeats 3)
- IFI6 (interferon alpha inducible protein 6)
- IFITM3 (interferon induced transmembrane protein 3)
- RIGI (RNA sensor RIG-I)
- FHIT (fragile histidine triad diadenosine triphosphatase)
- RAD51B (RAD51 paralog B)
- GOLGB1 (golgin B1)
- NAV2 (neuron navigator 2)
- ZFP36L1 (ZFP36 like 1 zinc finger CCCH-type)
- DDX60 (DExD/H-box helicase 60)
- WSB1 (WD repeat and SOCS box containing 1)
- RRBP1 (ribosome binding protein 1)
- RPLP1 (ribosomal protein lateral stalk subunit P1)
- LIMCH1 (LIM and calponin homology domains 1)
- RPL23 (ribosomal protein L23)
- S100A10 (S100 calcium binding protein A10)
- DSPP (dentin sialophosphoprotein)
- MAP3K13 (mitogen-activated protein kinase kinase kinase 13)
- SOX4 (SRY-box transcription factor 4)
- RPL19 (ribosomal protein L19)
- ENO1 (enolase 1)
- IFITM1 (interferon induced transmembrane protein 1)
- MX1 (MX dynamin like GTPase 1)
- TM4SF1 (transmembrane 4 L six family member 1)
- MAML2 (mastermind like transcriptional coactivator 2)
- RPL34 (ribosomal protein L34)
- RPL37A (ribosomal protein L37a)
- EIF2AK2 (eukaryotic translation initiation factor 2 alpha kinase 2)
- HMGA1 (high mobility group AT-hook 1)
- S100A9 (S100 calcium binding protein A9)
- ETV6 (ETS variant transcription factor 6)
- RPL36 (ribosomal protein L36)
- RPS3 (ribosomal protein S3)
- ARHGEF3 (Rho guanine nucleotide exchange factor 3)
- SQSTM1 (sequestosome 1)
- SP100 (SP100 nuclear body protein)
- ATXN1 (ataxin 1)
- TEAD1 (TEA domain transcription factor 1)
- CSTB (cystatin B)
- INPP4B (inositol polyphosphate-4-phosphatase type II B)
- KCNQ5 (potassium voltage-gated channel subfamily Q member 5)
- ATP11A (ATPase phospholipid transporting 11A)
- RPS6 (ribosomal protein S6)
- IFIT2 (interferon induced protein with tetratricopeptide repeats 2)
- TBCA (tubulin folding cofactor A)
- AHNAK2 (AHNAK nucleoprotein 2)
- ARHGAP20 (Rho GTPase activating protein 20)
- OAS2 (2'-5'-oligoadenylate synthetase 2)
- RPS8 (ribosomal protein S8)
- PKM (pyruvate kinase M1/2)
- PGBD5 (piggyBac transposable element derived 5)
- PLSCR1 (phospholipid scramblase 1)
- EEF1D (eukaryotic translation elongation factor 1 delta)
- RPL8 (ribosomal protein L8)
- LMNA (lamin A/C)
- OAS3 (2'-5'-oligoadenylate synthetase 3)
- RPS27A (ribosomal protein S27a)
- SAMD12 (sterile alpha motif domain containing 12)
- SPATS2L (spermatogenesis associated serine rich 2 like)
- EGFR (epidermal growth factor receptor)
- BAZ1A (bromodomain adjacent to zinc finger domain 1A)
- ITGA3 (integrin subunit alpha 3)
- BPTF (bromodomain PHD finger transcription factor)
- FRMD5 (FERM domain containing 5)
- IGFBP3 (insulin like growth factor binding protein 3)
- INTS6 (integrator complex subunit 6)
- LRMDA (leucine rich melanocyte differentiation associated)
- HLA-B (major histocompatibility complex, class I, B)
- BASP1 (brain abundant membrane attached signal protein 1)
- CALM1 (calmodulin 1)
- RPS27 (ribosomal protein S27)
- CUX1 (cut like homeobox 1)
- RPL9 (ribosomal protein L9)
